tanespimycin-831
Homo sapiens, Harmonizome dataset CMAP Signatures of Differentially Expressed Genes for Small Molecules

Set type: small molecule perturbation
Association: gene-small molecule associations by differential expression of gene following small molecule perturbation
Measurement: gene expression by microarray

Increased expression (98):
- ADM (adrenomedullin)
- ALOX15 (arachidonate 15-lipoxygenase)
- ANXA1 (annexin A1)
- ARG2 (arginase 2)
- ARMCX1 (armadillo repeat containing X-linked 1)
- ATF7IP2 (activating transcription factor 7 interacting protein 2)
- BMP2K (BMP2 inducible kinase)
- C10orf95 (chromosome 10 open reading frame 95)
- CACYBP (calcyclin binding protein)
- CCNG2 (cyclin G2)
- CCP110 (centriolar coiled-coil protein 110)
- CENPO (centromere protein O)
- CHORDC1 (cysteine and histidine rich domain containing 1)
- CLCN6 (Cl-/H+ antiporter 6)
- CLGN (calmegin)
- CPN2 (carboxypeptidase N subunit 2)
- CRELD1 (CRELD disulfide isomerase 1)
- CREM (cAMP responsive element modulator)
- CSRP2 (cysteine and glycine rich protein 2)
- CYLC1 (cylicin 1)
- DDIT3 (DNA damage inducible transcript 3)
- DDIT4 (DNA damage inducible transcript 4)
- DHRS2 (dehydrogenase/reductase 2)
- DNAJA1 (DnaJ heat shock protein family (Hsp40) member A1)
- DNAJB1 (DnaJ heat shock protein family (Hsp40) member B1)
- DNAJB4 (DnaJ heat shock protein family (Hsp40) member B4)
- DNAJB9 (DnaJ heat shock protein family (Hsp40) member B9)
- EDRF1 (erythroid differentiation regulatory factor 1)
- EML2 (EMAP like 2)
- ENGASE (endo-beta-N-acetylglucosaminidase)
- ETV5 (ETS variant transcription factor 5)
- EXPH5 (exophilin 5)
- FLT3LG (fms related receptor tyrosine kinase 3 ligand)
- FNDC3A (fibronectin type III domain containing 3A)
- GRM8 (glutamate metabotropic receptor 8)
- GTF3C3 (general transcription factor IIIC subunit 3)
- HERPUD1 (homocysteine inducible ER protein with ubiquitin like domain 1)
- HMOX1 (heme oxygenase 1)
- HNRNPD (heterogeneous nuclear ribonucleoprotein D)
- HSD17B7 (hydroxysteroid 17-beta dehydrogenase 7)
- HSP90B1 (heat shock protein 90 beta family member 1)
- HSPA13 (heat shock protein family A (Hsp70) member 13)
- HSPA1A (heat shock protein family A (Hsp70) member 1A)
- HSPA4L (heat shock protein family A (Hsp70) member 4 like)
- HSPA6 (heat shock protein family A (Hsp70) member 6)
- HSPH1 (heat shock protein family H (Hsp110) member 1)
- INHBE (inhibin subunit beta E)
- KDM6A (lysine demethylase 6A)
- KLF9 (KLF transcription factor 9)
- LZTFL1 (leucine zipper transcription factor like 1)
- MANF (mesencephalic astrocyte derived neurotrophic factor)
- MAP1B (microtubule associated protein 1B)
- MBNL2 (muscleblind like splicing regulator 2)
- MFAP3L (microfibril associated protein 3 like)
- MLLT11 (MLLT11 transcription factor 7 cofactor)
- MORC4 (MORC family CW-type zinc finger 4)
- N4BP2L2 (NEDD4 binding protein 2 like 2)
- NCR2 (natural cytotoxicity triggering receptor 2)
- NEAT1 (nuclear paraspeckle assembly transcript 1)
- NKX3-2 (NK3 homeobox 2)
- NLGN1 (neuroligin 1)
- NUPR1 (nuclear protein 1, transcriptional regulator)
- ORC5 (origin recognition complex subunit 5)
- OSBPL1A (oxysterol binding protein like 1A)
- OSGIN1 (oxidative stress induced growth inhibitor 1)
- P4HA2 (prolyl 4-hydroxylase subunit alpha 2)
- PADI3 (peptidyl arginine deiminase 3)
- PCM1 (pericentriolar material 1)
- PGF (placental growth factor)
- PLA2G3 (phospholipase A2 group III)
- POFUT1 (protein O-fucosyltransferase 1)
- PPID (peptidylprolyl isomerase D)
- PPM1A (protein phosphatase, Mg2+/Mn2+ dependent 1A)
- PPM1E (protein phosphatase, Mg2+/Mn2+ dependent 1E)
- PRSS16 (serine protease 16)
- RFTN1 (raftlin, lipid raft linker 1)
- RGS2 (regulator of G protein signaling 2)
- RPS3A (ribosomal protein S3A)
- SDF2L1 (stromal cell derived factor 2 like 1)
- SEL1L (SEL1L adaptor subunit of SYVN1 ubiquitin ligase)
- SENP6 (SUMO specific peptidase 6)
- SERPINH1 (serpin family H member 1)
- SH3BGR (SH3 domain binding glutamate rich protein)
- SLC1A4 (solute carrier family 1 member 4)
- SLC43A1 (solute carrier family 43 member 1)
- SLC7A11 (solute carrier family 7 member 11)
- ST3GAL5 (ST3 beta-galactoside alpha-2,3-sialyltransferase 5)
- TES (testin LIM domain protein)
- TSPYL2 (TSPY like 2)
- UFL1 (UFM1 specific ligase 1)
- VAMP4 (vesicle associated membrane protein 4)
- VLDLR (very low density lipoprotein receptor)
- ZMYND8 (zinc finger MYND-type containing 8)
- ZNF165 (zinc finger protein 165)
- ZNF227 (zinc finger protein 227)
- ZNF268 (zinc finger protein 268)
- ZNF350 (zinc finger protein 350)
- ZNF419 (zinc finger protein 419)

Decreased expression (100):
- ACKR3 (atypical chemokine receptor 3)
- AGPAT3 (1-acylglycerol-3-phosphate O-acyltransferase 3)
- ALKBH4 (alkB homolog 4, lysine demethylase)
- ANKRD36B (ankyrin repeat domain 36B)
- AOPEP (aminopeptidase O (putative))
- APEX2 (apurinic/apyrimidinic endodeoxyribonuclease 2)
- ASF1B (anti-silencing function 1B histone chaperone)
- ASTE1 (asteroid structure-specific endonuclease 1)
- BAHCC1 (BAH domain and coiled-coil containing 1)
- BICRA (BRD4 interacting chromatin remodeling complex associated protein)
- BIK (BCL2 interacting killer)
- C10orf88 (chromosome 10 open reading frame 88)
- C2CD2 (C2 calcium dependent domain containing 2)
- C3orf52 (chromosome 3 open reading frame 52)
- CCNE1 (cyclin E1)
- CDK8 (cyclin dependent kinase 8)
- CEBPA (CCAAT enhancer binding protein alpha)
- CEP131 (centrosomal protein 131)
- CISH (cytokine inducible SH2 containing protein)
- CLN6 (CLN6 transmembrane ER protein)
- CNKSR1 (connector enhancer of kinase suppressor of Ras 1)
- CORO2A (coronin 2A)
- CRCP (CGRP receptor component)
- CYP1A1 (cytochrome P450 family 1 subfamily A member 1)
- CYP20A1 (cytochrome P450 family 20 subfamily A member 1)
- CYP26A1 (cytochrome P450 family 26 subfamily A member 1)
- E2F8 (E2F transcription factor 8)
- EPPK1 (epiplakin 1)
- ERMAP (erythroblast membrane associated protein (Scianna blood group))
- FA2H (fatty acid 2-hydroxylase)
- FAN1 (FANCD2 and FANCI associated nuclease 1)
- FOXC1 (forkhead box C1)
- GPR19 (G protein-coupled receptor 19)
- GRWD1 (glutamate rich WD repeat containing 1)
- HILPDA (hypoxia inducible lipid droplet associated)
- HOXC10 (homeobox C10)
- HTR1E (5-hydroxytryptamine receptor 1E)
- ID1 (inhibitor of DNA binding 1)
- IER2 (immediate early response 2)
- IRX5 (iroquois homeobox 5)
- KCNMB4 (potassium calcium-activated channel subfamily M regulatory beta subunit 4)
- KIF3A (kinesin family member 3A)
- KLF10 (KLF transcription factor 10)
- KPTN (kaptin, actin binding protein)
- LDAF1 (lipid droplet assembly factor 1)
- MACROH2A2 (macroH2A.2 histone)
- MANSC1 (MANSC domain containing 1)
- METTL4 (methyltransferase 4, N6-adenosine)
- MKNK1 (MAPK interacting serine/threonine kinase 1)
- MTA2 (metastasis associated 1 family member 2)
- MTCL1 (microtubule crosslinking factor 1)
- MUL1 (mitochondrial E3 ubiquitin protein ligase 1)
- NABP2 (nucleic acid binding protein 2)
- NFKBIA (NFKB inhibitor alpha)
- OSGEPL1 (O-sialoglycoprotein endopeptidase like 1)
- P2RY2 (purinergic receptor P2Y2)
- PARD6A (par-6 family cell polarity regulator alpha)
- PARP16 (poly(ADP-ribose) polymerase family member 16)
- PCF11 (PCF11 cleavage and polyadenylation factor subunit)
- PKIA (cAMP-dependent protein kinase inhibitor alpha)
- PLEKHB1 (pleckstrin homology domain containing B1)
- POLE2 (DNA polymerase epsilon 2, accessory subunit)
- PPP1R10 (protein phosphatase 1 regulatory subunit 10)
- PRICKLE3 (prickle planar cell polarity protein 3)
- PRR7 (proline rich 7, synaptic)
- PTCD2 (pentatricopeptide repeat domain 2)
- RBM4B (RNA binding motif protein 4B)
- RGS16 (regulator of G protein signaling 16)
- RIC8B (RIC8 guanine nucleotide exchange factor B)
- RNF123 (ring finger protein 123)
- RNF170 (ring finger protein 170)
- RPGR (retinitis pigmentosa GTPase regulator)
- SCO2 (synthesis of cytochrome C oxidase 2)
- SH2B2 (SH2B adaptor protein 2)
- SKA1 (spindle and kinetochore associated complex subunit 1)
- SLCO4A1 (solute carrier organic anion transporter family member 4A1)
- SMAD7 (SMAD family member 7)
- SNX16 (sorting nexin 16)
- SOBP (sine oculis binding protein homolog)
- SOX12 (SRY-box transcription factor 12)
- SPATA2L (spermatogenesis associated 2 like)
- STBD1 (starch binding domain 1)
- SYNJ2BP (synaptojanin 2 binding protein)
- TERF2 (telomeric repeat binding factor 2)
- TFAP4 (transcription factor AP-4)
- TMEM11 (transmembrane protein 11)
- TOGARAM1 (TOG array regulator of axonemal microtubules 1)
- TRIM52 (tripartite motif containing 52)
- TRMT2A (tRNA methyltransferase 2A)
- TSEN2 (tRNA splicing endonuclease subunit 2)
- TSKU (tsukushi, small leucine rich proteoglycan)
- TUBA3C (tubulin alpha 3c)
- VWA1 (von Willebrand factor A domain containing 1)
- WDR4 (WDR4 tRNA N7-guanosine methyltransferase non-catalytic subunit)
- WEE1 (WEE1 G2 checkpoint kinase)
- ZBTB24 (zinc finger and BTB domain containing 24)
- ZMYM3 (zinc finger MYM-type containing 3)
- ZNF767P (zinc finger family member 767, pseudogene)
- ZNF813 (zinc finger protein 813)
- ZXDC (ZXD family zinc finger C)
